# HD-specific Set Of Genes (Cluster 13) PMID28499347

Organism: Homo sapiens
Source: Enrichr library HDSigDB Human 2021
Set type: gene signatures collected for Huntington's disease research
Resource: https://www.hdinhd.org/

Genes (22):
ACTL9 ALDH1A1 ANXA8 ANXA8L1 DAPK2 EGFL8 FBXL12 FBXW9 FOCAD GALNT12 GLRX GLYAT HTR2C MLC1 NXF3 OR10Q1 OR2AK2 PPARA QDPR STAP2 TIMMDC1 ZCCHC9

Study: PMID:28499347
